Organism: Homo sapiens
Source: Harmonizome dataset LINCS L1000 CMAP Signatures of Differentially Expressed Genes for Small Molecules
Set type: small molecule perturbation
Association: gene-small molecule associations by differential expression of gene following small molecule perturbation
Measurement: gene expression by L1000 assay

Increased expression (74):
DYNLT3 PRSS3 CTSW ALCAM SCRG1 SERPINE1 SNX11 FOSL1 CLDND1 HSPB8 GZMB SPRR1A F3 ETS2 MICAL2 PLOD2 PRF1 AUTS2 MT1X ANXA3 TRD NIBAN1 TSPAN13 BMP2 TWF1
SLPI S100B SCG5 ENC1 KCNK1 HMOX1 MT1F CHI3L1 NEFM PLCB4 BAG3 CD9 S100A11 RUBCNL SC5D AQP3 SFN TXNRD1 CHIC2 LPAR1 S100A6 TFPI2 ASNS BCL3 LRRN3
PMEPA1 RGS4 KRT16 SQSTM1 IL2RG TARP ARL6IP5 DUSP10 FOLR1 PHLDA1 XPNPEP1 PSD3 AOPEP IRF1 LAMC2 ATF3 GEM PDLIM4 APLP2 STMN2 FLRT3 KRT14 1060P11.3 KRT17

Decreased expression (65):
- CAST (calpastatin)
- NBL1 (NBL1, DAN family BMP antagonist)
- MFAP5 (microfibril associated protein 5)
- CILP (cartilage intermediate layer protein)
- LRRC15 (leucine rich repeat containing 15)
- RGS1 (regulator of G protein signaling 1)
- THBS2 (thrombospondin 2)
- ASB13 (ankyrin repeat and SOCS box containing 13)
- GDPD5 (glycerophosphodiester phosphodiesterase domain containing 5)
- CDH6 (cadherin 6)
- MS4A6A (membrane spanning 4-domains A6A)
- VAT1 (vesicle amine transport 1)
- IGHM (immunoglobulin heavy constant mu)
- PDGFD (platelet derived growth factor D)
- SELENOP (selenoprotein P)
- MXRA5 (matrix remodeling associated 5)
- COL1A2 (collagen type I alpha 2 chain)
- AKR7A3 (aldo-keto reductase family 7 member A3)
- F13A1 (coagulation factor XIII A chain)
- RARRES2 (retinoic acid receptor responder 2)
- AZGP1 (alpha-2-glycoprotein 1, zinc-binding)
- ZKSCAN1 (zinc finger with KRAB and SCAN domains 1)
- GLDC (glycine decarboxylase)
- CDKN2A (cyclin dependent kinase inhibitor 2A)
- TMSB15A (thymosin beta 15A)
- FGFR4 (fibroblast growth factor receptor 4)
- SPON1 (spondin 1)
- RGS5 (regulator of G protein signaling 5)
- ADH1B (alcohol dehydrogenase 1B (class I), beta polypeptide)
- GREB1 (growth regulating estrogen receptor binding 1)
- UBE2G2 (ubiquitin conjugating enzyme E2 G2)
- LMO2 (LIM domain only 2)
- CCDC86 (coiled-coil domain containing 86)
- ST6GAL1 (ST6 beta-galactoside alpha-2,6-sialyltransferase 1)
- EPB41L3 (erythrocyte membrane protein band 4.1 like 3)
- LOC100505650
- COL3A1 (collagen type III alpha 1 chain)
- TGFBR3 (transforming growth factor beta receptor 3)
- AKAP12 (A-kinase anchoring protein 12)
- NDN (necdin, MAGE family member)
- AEBP1 (AE binding protein 1)
- DCN (decorin)
- ALDH4A1 (aldehyde dehydrogenase 4 family member A1)
- ISYNA1 (inositol-3-phosphate synthase 1)
- TFAP2C (transcription factor AP-2 gamma)
- H2BC8 (H2B clustered histone 8)
- DPYSL3 (dihydropyrimidinase like 3)
- CFD (complement factor D)
- QPRT (quinolinate phosphoribosyltransferase)
- FXYD2 (FXYD domain containing ion transport regulator 2)
- LYZ (lysozyme)
- SASH1 (SAM and SH3 domain containing 1)
- IFIT1 (interferon induced protein with tetratricopeptide repeats 1)
- TLR4 (toll like receptor 4)
- SFRP4 (secreted frizzled related protein 4)
- AKR7A2 (aldo-keto reductase family 7 member A2)
- SALL2 (spalt like transcription factor 2)
- PBX3 (PBX homeobox 3)
- TSPAN7 (tetraspanin 7)
- CLEC3B (C-type lectin domain family 3 member B)
- CELSR2 (cadherin EGF LAG seven-pass G-type receptor 2)
- MLANA (melan-A)
- RGCC (regulator of cell cycle)
- DBN1 (drebrin 1)
- KAZN (kazrin, periplakin interacting protein)

Gene list: BRD-K39580048_arg-a1-2 BRD-K39580048_HEPG2_6.0_h_10.0_um
